Gene list: Aicda-Induced Accelerates Germinal Center-Derived GSE95013 1
Species: Homo sapiens
Database: Enrichr library RNAseq Automatic GEO Signatures Human
Study: GSE95013
Set type: genes differentially expressed between conditions of a GEO RNA-seq study

Up-regulated or higher (250):
SYNE1, MAST3, PABPC1P4, CPXM2, FOXN3, RHOT1, ACTN4, RAB27A, SSH1, PPP3CC, SLC66A1, MED12L, DENND4A, MYO16, ZUP1, SULT1A3, IL12RB1, LSMEM1, HINT3, CD27, PTK2B, ICOSLG, CTA-313A17.3, SLC24A3, VSIG10L,
NLK, ANKHD1, TTBK1, GGNBP2, LHPP, HLA-DQA1, PRSS30P, PPP4R1L, SLX1A, ZBED11, PTAFR, NOS2P3, MAPK9, LCOR, TRAV20, TTC9, GATA3, SULT1A4, SLC36A4, RNF135, IDE, SLAIN2, ZNF213, HMCES, PHYHIP,
REEP3, ZNF441, DDX43, CCR5, ZC3H12C, CMPK1, CYLD, BARX2, HECA, BCL2L15, MAST2, RP11-347C12.3, TRBV14, ZBTB20, C8orf89, SPATS2, SPN, TBC1D2B, RWDD1, LRCH1, NLRC3, ITPRIP, PIP4K2A, NCOR2, PAQR8,
RPL12P12, ZNF563, BICDL1, NCR3LG1, EOMES, TIGIT, KLF7, SACM1L, PNKD, RP11-493L12.6, TIAM2, DEF8, RP11-115L11.1, CYTH1, BRWD1, RRN3P1, BCL11B, ITPKB, SORL1, FGD6, ZNF25, TEX11, SLC1A7, OAT, GOLM2,
RAB11FIP1, EID3, RP11-62H7.2, CMPK2, USP33, WHAMM, MS4A14, CDC50B, GTF2IRD1, TMEM229B, ABCB1, AUTS2, SPI1, P2RY11, C22orf15, NAP1L2, GNRH1, PDE4D, SAMD4A, RRAGA, TSPYL1, AC064836.3, TRBV2, PTEN, VAMP1,
PALD1, ATP5IF1, PPDPF, CRTAM, RELT, TCHH, KIAA0930, CRYBG1, PTP4A2, EEPD1, ZFYVE28, CDK14, TRAV12-3, AC145212.2, TRAT1, DOP1A, LY9, ITGBL1, PCNX2, HLA-DRB6, LCK, SPATC1, RNF166, GCNT1, CTD-2575K13.6,
METRNL, MIER2, DDHD2, SNX22, EPHA1, TRIM8, B4GALT5, RP11-401E5.2, AC009487.6, CD38, PLN, NEK6, MTCL2, HLA-L, TENM1, ITK, CYP39A1, ZNF791, R3HDM2, AC145212.1, ABI3, CLIP4, TRBV27, DENND10, NAB2,
ARHGEF12, PLEKHF2, CALR4P, RSAD2, EMBP1, CERS4, CD6, TMC8, PHOSPHO1, SLC22A7, TMEM40, MYCL, ELMO2, USP24, ATP8A1, TRBV11-1, TBC1D3I, EYA3, QTGAL, ANOS1, CHFR, ZNF318, RP11-12J10.3, RSPH4A, TRABD2B,
SMIM43, NAPB, SCIMP, NCALD, PLXNB2, TSEN54, ATG5, HOXA3, GRAMD4, TTC13, BGN, ALDH2, PTGS1, FKBP15, GDPD5, RAB11FIP4, SDCCAG8, SLC39A11, PAG1, LYST, TRAC, RPP25, SLC7A6, EPS15, TGFB2,
TBC1D4, PIGB, EPB41L2, S1PR2, PLCG1, P2RY12, KLF12, ECHDC1, FAM178B, MLLT6, BMS1P8, KLHL4, MN1, PKHD1L1, ATP1A3, CEP85L, ABRACL, TBC1D3C, TRGV5P, SFI1, TRAPPC11, NIBAN1, SYNJ2BP, RP11-686D22.10, LCP2

Down-regulated or lower (250):
ABCA7, ABHD10, ABHD17C, AC005682.6, ACTR8, ADAT3, ADD2, AEN, AFF3, AHR, AICDA, AK4P1, ALDH3A1, ALG1L2, ALG3, ALS2, AP3M2, APBB1, APEX1, ARL9, ARMCX6, ASMTL, ASRGL1, ATIC, ATP6V1E2,
B9D1, BATF, BBC3, BCAT2, BNIP3P11, BNIP3P2, BTLA, C3orf52, C9orf43, CACNA1D, CARMIL1, CCDC50, CCDC71, CCDC86, CD200, CD37, CDHR3, CEP295NL, CFAP263, CHMP7, CHST2, CKAP4, CLEC17A, CLINT1, CLP1,
CMSS1, CMTM8, COA4, COPB2, COX7BP1, CPEB1, CREB3L2, CYB5R2, DAB2IP, DBN1, DDX11L1, DDX28, DNAJC6, DOCK10, DOP1B, EEF1E1, EEFSEC, EHHADH, EIF5, EPDR1, EPN2, ERVMER34-1, ETFRF1, FAHD2A, FAHD2B,
FAM169BP, FAM86C1P, FAM86EP, FAM86HP, FANCF, FARSA, FBXW11P1, FCMR, FKBPL, FMO4, FOXP1, FSD1L, FTSJ1, FUZ, GALE, GCDH, GEMIN5, GMFG, GMPPA, GNG2, GORASP1, GPANK1, GSG1L, GTF2E1, HCK,
HHAT, HOXC4, HS1BP3, IFT122, IGSF3, IL2RA, IPO4, IQSEC1, IRF4, IVNS1ABP, JADE3, JDP2, KCNA3, KIF21A, KLF8, LA16C-13E4.3, LIMD1, LTK, LYAR, LYN, MACIR, MARCHF3, MARS2, MNDA, MORC3,
MRPS5, MSL3, MTDH, MTX2, MYO5C, NEIL2, NELFE, NEMP2, NFATC2IP, NFKBIZ, NHLH1, NIBAN3, NIFK, NOL6, NOL7, NT5DC3, NUDT16, NXPE3, OAS1, OCRL, PDLIM1, PES1, PHC1, PHF23, PIK3R4,
PIM2, PIP5K1A, PIP5KL1, PITPNM2, PLCH1, PLCL2, PLEKHG1, PMM2, PNMA1, POLR1B, POLR1C, POTEG, PPFIBP2, PQBP1, PSMD2, PTPN1, PTPRB, PWP1, QTRT2, RAPGEF1, RASGRP4, REDIC1, RIMKLB, RIOX2, RNF2,
RP11-395A23.1, RP11-554D14.4, RP11-810K23.7, RPUSD3, RRP9, RUBCNL, RUVBL1, RUVBL2, S1PR1, SAXO2, SH3BP5, SHISA3, SIRT5, SLC19A2, SLC25A24, SLC2A5, SLC35A2, SLC38A5, SLC44A1, SLC4A5, SLC5A12, SMKR1, SNX18, SP100, SP110,
SP140, SPIB, ST6GALNAC4, STT3A, SUSD1, TAFA2, TARS2, TAS2R30, TBC1D26, TBC1D27P, TBC1D28, TBC1D7, TDRKH, TEKT2, TFPI, TGIF1, TIMMDC1, TLE1, TMEM177, TMEM39A, TMIE, TMPRSS6, TNFRSF13B, TOMM70, TPM3P8,
TRMT10C, TRNT1, TRUB2, TSHZ1, TTC21A, TTC41P, UBA1, UBE2E3, UCK2, ULK2, UMPS, UNC93B1, USP46, UTP4, VSNL1, WDR12, WRAP53, XK, ZBTB18, ZC3H12B, ZFAT, ZNF101, ZNF511-PRAP1, ZNF793, ZSCAN31
